BRD-K43068349_AMG 9810_HA1E_24.0_h_10.0_um
Homo sapiens, Harmonizome dataset LINCS L1000 CMAP Signatures of Differentially Expressed Genes for Small Molecules

Set type: small molecule perturbation
Association: gene-small molecule associations by differential expression of gene following small molecule perturbation
Measurement: gene expression by L1000 assay

Increased expression (69):
- TMEM45A (transmembrane protein 45A)
- LEFTY1 (left-right determination factor 1)
- 1060P11.3
- TSPAN31 (tetraspanin 31)
- WSB1 (WD repeat and SOCS box containing 1)
- FCGBP (Fc gamma binding protein)
- RNASE4 (ribonuclease A family member 4)
- IGFBP5 (insulin like growth factor binding protein 5)
- CLU (clusterin)
- ACADVL (acyl-CoA dehydrogenase very long chain)
- NTRK2 (neurotrophic receptor tyrosine kinase 2)
- NEDD9 (neural precursor cell expressed, developmentally down-regulated 9)
- TPD52 (tumor protein D52)
- ID1 (inhibitor of DNA binding 1)
- F3 (coagulation factor III, tissue factor)
- FOXO1 (forkhead box O1)
- PDGFC (platelet derived growth factor C)
- BANK1 (B cell scaffold protein with ankyrin repeats 1)
- ABLIM1 (actin binding LIM protein 1)
- GALNT6 (polypeptide N-acetylgalactosaminyltransferase 6)
- MXI1 (MAX interactor 1, dimerization protein)
- NDRG1 (N-myc downstream regulated 1)
- CCNG2 (cyclin G2)
- TSPAN13 (tetraspanin 13)
- CD40 (CD40 molecule)
- FGFR1 (fibroblast growth factor receptor 1)
- FGFR2 (fibroblast growth factor receptor 2)
- S100P (S100 calcium binding protein P)
- CA9 (carbonic anhydrase 9)
- ISG20 (interferon stimulated exonuclease gene 20)
- RHOB (ras homolog family member B)
- COL4A5 (collagen type IV alpha 5 chain)
- VLDLR (very low density lipoprotein receptor)
- HK2 (hexokinase 2)
- MMP9 (matrix metallopeptidase 9)
- ENO2 (enolase 2)
- VWF (von Willebrand factor)
- DKK1 (dickkopf Wnt signaling pathway inhibitor 1)
- IFI27 (interferon alpha inducible protein 27)
- FEZ1 (fasciculation and elongation protein zeta 1)
- ACKR3 (atypical chemokine receptor 3)
- PFKFB3 (6-phosphofructo-2-kinase/fructose-2,6-biphosphatase 3)
- FBN2 (fibrillin 2)
- TBX3 (T-box transcription factor 3)
- ALDOC (aldolase, fructose-bisphosphate C)
- HBB (hemoglobin subunit beta)
- HILPDA (hypoxia inducible lipid droplet associated)
- IGFBP2 (insulin like growth factor binding protein 2)
- RNASET2 (ribonuclease T2)
- ZNF395 (zinc finger protein 395)
- LTB (lymphotoxin beta)
- CAV1 (caveolin 1)
- ADIRF (adipogenesis regulatory factor)
- SPAG4 (sperm associated antigen 4)
- TFPI (tissue factor pathway inhibitor)
- SLC6A8 (solute carrier family 6 member 8)
- BNIP3 (BCL2 interacting protein 3)
- EPHA3 (EPH receptor A3)
- MINK1 (misshapen like kinase 1)
- LYZ (lysozyme)
- TNFSF10 (TNF superfamily member 10)
- COXFA4L2 (cytochrome c oxidase hypoxia associated subunit FA4L2)
- VEGFA (vascular endothelial growth factor A)
- ZHX2 (zinc fingers and homeoboxes 2)
- RBP1 (retinol binding protein 1)
- DDIT4 (DNA damage inducible transcript 4)
- JAG1 (jagged canonical Notch ligand 1)
- ADM (adrenomedullin)
- EGLN3 (egl-9 family hypoxia inducible factor 3)

Decreased expression (38):
- RPS11 (ribosomal protein S11)
- ACOT9 (acyl-CoA thioesterase 9)
- RRS1 (regulator of ribosome synthesis 1)
- PSMG1 (proteasome assembly chaperone 1)
- MOK (MOK protein kinase)
- ME1 (malic enzyme 1)
- ABCC4 (ATP binding cassette subfamily C member 4 (PEL blood group))
- TIPARP (TCDD inducible poly(ADP-ribose) polymerase)
- GPR183 (G protein-coupled receptor 183)
- DDX17 (DEAD-box helicase 17)
- IGHM (immunoglobulin heavy constant mu)
- KLK5 (kallikrein related peptidase 5)
- AMD1 (adenosylmethionine decarboxylase 1)
- PDE4DIP (phosphodiesterase 4D interacting protein)
- DNM1L (dynamin 1L)
- ZBTB18 (zinc finger and BTB domain containing 18)
- LDLR (low density lipoprotein receptor)
- AREG (amphiregulin)
- EGR3 (early growth response 3)
- SHLD2 (shieldin complex subunit 2)
- FAR2 (fatty acyl-CoA reductase 2)
- FASTKD1 (FASTK mitochondrial RNA regulator 1)
- FDFT1 (farnesyl-diphosphate farnesyltransferase 1)
- VCAN (versican)
- PUF60 (poly(U) binding splicing factor 60)
- SLC16A7 (solute carrier family 16 member 7)
- HIGD1A (HIG1 hypoxia inducible domain family member 1A)
- MBP (myelin basic protein)
- SPON1 (spondin 1)
- NAA15 (N-alpha-acetyltransferase 15, NatA auxiliary subunit)
- DUSP2 (dual specificity phosphatase 2)
- DEFB1 (defensin beta 1)
- LMNA (lamin A/C)
- SCML1 (Scm polycomb group protein like 1)
- SPATS2L (spermatogenesis associated serine rich 2 like)
- SLC20A1 (solute carrier family 20 member 1)
- LPL (lipoprotein lipase)
- TFAP2B (transcription factor AP-2 beta)
